# PTGR1

Organism: Homo sapiens
Source: CM4AI KOLF21J CRISPRi Gene Perturbation Atlas, Harmonizome

Up-regulated genes (207):
A3GALT2, ACER1, ACTL7A, ADGRD1, ADGRE3, ADSS2, AGTR1, AKAP3, ALLC, ALOX5AP, AMBP, ANGPTL8, ANKRD63, ARMS2, ARSF, ASGR2, ATP6V0A4, ATP6V0D2, ATP8A2, B3GNT3, BACH2, BATF, BCAS4, BCAT1, BTBD16,
C15orf62, C1orf87, CALCA, CCDC57, CCR8, CD80, CD8A, CDCP2, CEACAM8, CFAP276, CIBAR2, CKM, CLEC4F, CLEC6A, CLIC5, COLEC10, CORO6, COX8C, CRYAB, CRYBA1, DCUN1D3, DEFB108B, DEFB131A, DNAH12, DOP1B,
DRD2, EDIL3, EDN3, EMILIN2, EOMES, EPCIP, FABP4, FADS6, FGL2, FHIT, GAGE12F, GATA3, GATA6, GINS2, GJB5, GLYAT, GLYATL1B, GOLGA8Q, GP1BB, GPR150, GPR21, GPR6, GPRC5D, GPX2, GRAP2,
GRM4, GSTO2, H2BC1, H3-7, HEPN1, HLX, HS3ST6, HTR3D, HTR6, ICAM2, IER5L, IFT70B, IL23R, INTU, IRAG2, IRF2, IRF8, IRX4, ITGAL, KIAA1755, LGI1, LIPN, LMX1A, LPCAT4, LRRC24,
LRRC25, LRRC61, LTF, LTO1, LY6G6D, LYZL6, MAD1L1, MAP1LC3C, MIA, MMP12, MOBP, MT1HL1, MTCL2, MYO1F, NMNAT1, NOTCH2NLR, NOTCH4, NPIPB9, NRDC, NSMCE1, NSUN2, NXPH4, OLAH, OPRL1, OR10H1,
OR2A25, OR51M1, OR7D2, OR8D4, OSR2, P2RX1, PADI3, PAM16, PASD1, PAX6, PCDHAC2, PCDHGB3, PDE1B, PITX1, PLA2G4E, PNOC, PNPLA1, POLG2, PPP2R3A, PRC1, PRRC1, PRSS57, PYCR1, RASSF2, RCBTB2,
RGPD4, RNF227, RPEL1, S100A2, SAMD12, SBK3, SCG2, SCN2B, SDR16C5, SDSL, SELE, SEPHS2, SIAE, SIAH3, SLC22A9, SLC23A1, SLC31A2, SLC36A3, SLC5A4, SLFN11, SOX15, SPATA3, SPDYC, SPHK1, SPMIP7,
ST6GALNAC1, STRA8, STRIT1, TBX19, TBXT, TCERG1L, TCHH, TEX48, TEX53, TGS1, THSD8, TMEM191B, TMEM275, TMEM80, TMEM86B, TNN, TPTE2, TRADD, TRIB1, TRIM55, TSLIG3C, TTC36, TWIST1, U2AF1, URB1,
XAF1, ZNF12, ZNF132, ZNF512B, ZNF574, ZNF831, ZSCAN5B
